Gene set: CPC004 HA1E 24H-paclitaxel-10.0
Species: Homo sapiens
Database: Enrichr library LINCS L1000 Chem Pert
Set type: genes differentially expressed after treatment with a drug or compound
Resource: https://clue.io/

Up-regulated or higher (81):
- PLXNB2 (plexin B2)
- WSB2 (WD repeat and SOCS box containing 2)
- TPI1 (triosephosphate isomerase 1)
- RIMS2 (regulating synaptic membrane exocytosis 2)
- TFDP1 (transcription factor Dp-1)
- CCND2 (cyclin D2)
- HDAC6 (histone deacetylase 6)
- EI24 (EI24 autophagy associated transmembrane protein)
- KLC2 (kinesin light chain 2)
- ATP6V1D (ATPase H+ transporting V1 subunit D)
- RGS5 (regulator of G protein signaling 5)
- CROCCP3 (CROCC pseudogene 3)
- FAM149B1 (family with sequence similarity 149 member B1)
- LIN7A (lin-7 cell polarity scaffold A)
- KAT8 (lysine acetyltransferase 8)
- CD36 (CD36 molecule (CD36 blood group))
- P4HA2 (prolyl 4-hydroxylase subunit alpha 2)
- FAM234B (family with sequence similarity 234 member B)
- CXCR5 (C-X-C motif chemokine receptor 5)
- ALX3 (ALX homeobox 3)
- ABCA6 (ATP binding cassette subfamily A member 6)
- ADD3 (adducin 3)
- BMP3 (bone morphogenetic protein 3)
- C2CD2L (C2CD2 like)
- NEMP1 (nuclear envelope integral membrane protein 1)
- NRXN3 (neurexin 3)
- CA4 (carbonic anhydrase 4)
- PRNP (prion protein (Kanno blood group))
- TAF1A (TATA-box binding protein associated factor, RNA polymerase I subunit A)
- PEA15 (proliferation and apoptosis adaptor protein 15)
- PTK2B (protein tyrosine kinase 2 beta)
- ALOX5AP (arachidonate 5-lipoxygenase activating protein)
- RFX1 (regulatory factor X1)
- RAD50 (RAD50 double strand break repair protein)
- NUBP2 (NUBP iron-sulfur cluster assembly factor 2, cytosolic)
- WNT7A (Wnt family member 7A)
- ADRA1A (adrenoceptor alpha 1A)
- EPHA3 (EPH receptor A3)
- RPA1 (replication protein A1)
- ALDH3A1 (aldehyde dehydrogenase 3 family member A1)
- IL12A (interleukin 12A)
- PRPF18 (pre-mRNA processing factor 18)
- ODR4 (odr-4 GPCR localization factor homolog)
- INVS (inversin)
- ARF6 (ARF GTPase 6)
- H2BC4 (H2B clustered histone 4)
- CUL9 (cullin 9)
- ABCA5 (ATP binding cassette subfamily A member 5)
- SH3BP5 (SH3 domain binding protein 5)
- TANK (TRAF family member associated NFKB activator)
- HSPG2 (heparan sulfate proteoglycan 2)
- PKLR (pyruvate kinase L/R)
- ACTL7A (actin like 7A)
- ADAMTS7 (ADAM metallopeptidase with thrombospondin type 1 motif 7)
- TJAP1 (tight junction associated protein 1)
- ATG12 (autophagy related 12)
- LMO4 (LIM domain only 4)
- IMPG1 (interphotoreceptor matrix proteoglycan 1)
- WFDC8 (WAP four-disulfide core domain 8)
- KNL1 (kinetochore scaffold 1)
- CEP104 (centrosomal protein 104)
- ITGA2B (integrin subunit alpha 2b)
- EIF2B3 (eukaryotic translation initiation factor 2B subunit gamma)
- IL16 (interleukin 16)
- REEP4 (receptor accessory protein 4)
- CALU (calumenin)
- ATXN7L1 (ataxin 7 like 1)
- NPEPL1 (aminopeptidase like 1)
- RREB1 (ras responsive element binding protein 1)
- NR0B1 (nuclear receptor subfamily 0 group B member 1)
- NHLRC2 (NHL repeat containing 2)
- NTRK2 (neurotrophic receptor tyrosine kinase 2)
- EDA2R (ectodysplasin A2 receptor)
- SYNRG (synergin gamma)
- BAHCC1 (BAH domain and coiled-coil containing 1)
- BBIP1 (BBSome interacting protein 1)
- IGHM (immunoglobulin heavy constant mu)
- BAZ2A (bromodomain adjacent to zinc finger domain 2A)
- AHCYL2 (adenosylhomocysteinase like 2)
- NRF1 (nuclear respiratory factor 1)
- NR0B2 (nuclear receptor subfamily 0 group B member 2)

Down-regulated or lower (83):
POP4, TCERG1, DHX9, GRN, PRR5, DNAJC6, C11orf71, CHRNA3, PRCP, COLGALT2, CDK16, EPAS1, EFCAB11, TMEM109, CDKN1A, HBS1L, SPP1, REX1BD, SMARCA4, SLC25A13, PTGDR, TACC2, RPL39L, CTRL, DECR1,
ARHGAP28, FRZB, CA12, HLTF, ABCG1, RGS2, LYRM1, DDX47, CSGALNACT2, C14orf93, NAXD, ARHGAP11A, DCK, ELAVL4, GYPA, OGDH, CRK, GADD45B, ATF4, TRAM1, CST8, CDC14A, ADAM17, PPFIBP2, ASCL1,
CENPM, ADAP2, BAP1, IL1A, TIPARP, SIRAL2, JMJD6, CASP6, RECK, FAM131B, BAZ2A, GAPDH, CCL18, CDKN2D, SHTN1, FMO2, CCDC59, INF2, GOLGA1, CROCC, ZNF821, NOTCH1, GNG5, STIMATE, CHRDL1,
AKR1C1, GABRB3, CALM1, AKT1, GNB5, CACYBP, COPZ2, CRISP3
